# cefazolin-3426

Organism: Homo sapiens
Source: Harmonizome dataset CMAP Signatures of Differentially Expressed Genes for Small Molecules
Set type: small molecule perturbation
Association: gene-small molecule associations by differential expression of gene following small molecule perturbation
Measurement: gene expression by microarray

Increased expression (98):
EPS8L1, IQCE, LZTS3, DBP, TMOD1, PRKAG2, AR, MACF1, PLEKHO2, STON1, TBC1D22A, SH3GL3, BIRC7, OPA3, NOL10, NXPH4, RASA3, SIVA1, LAMA2, EML2, YY2, TRA2A, HDAC11, ZNF506, VPS13D,
ZMAT5, NMT2, PLCD1, COMT, KCNN1, DRC9, ENO3, SLC4A4, MAGOH2P, UNC119, NSD3, USP7, PTPN21, PTGIS, ICAM1, TFE3, S100A8, SSPN, PCOTH, ARHGEF18, BMP5, PITPNM1, ZNF227, MCM9, ATF7IP,
TSHB, CDK12, HEXIM1, PLAGL1, BAIAP3, CHML, IL6ST, NOS1AP, LOC647070, ATP9A, HDAC7, MYL10, NF2, TDRKH, UPP1, CTDSPL, PIM2, DLX2, ARTN, CYP2C9, FXR2, ZNF552, RBM5, UBA7, DNAJC28,
MATK, TFPI, TOP3B, DCAF15, PCDHB13, KCNAB1, ZNF277, GLP1R, S100A11, IDI2-AS1, OAZ3, ARHGDIB, TAF1C, APC, SULT4A1, KCNH2, ZBTB44, TMPRSS15, ULK2, ERCC2, APOM, H4C3, FBXW10B

Decreased expression (99):
ALOX12P2 ASAP1 ATAD3A ATG16L1 ATP8B2 BCL2L2 BCL9 BCOR CCDC25 CCP110 CEBPZ CEP72 CFAP44 CHST10 CLCN2 CLDN15 CNP COPS7B DENND4A DFFB DGKZ DHTKD1 DNM1 EEF2KMT ELOVL4
EPB41L5 ERCC4 ERMAP FBXL4 FBXW12 FHOD1 FOSL1 GINS4 GPRASP1 GUSBP3 HAUS6 HIRA HSD17B1 HSD17B11 IL4R IRF7 KCTD7 KLHL26 KREMEN2 LGALS3BP LMNB2 LRCH3 LZTR1 MAFB MAGI1
MAP3K6 MICALL2 MITF MRM1 MUL1 MYO1D MYO1F NDE1 NEAT1 NT5DC3 NUS1P3 ODF2 PACSIN3 PLEKHM2 PODXL2 PRR14L PRRG1 RAB8B RBL1 REPS2 RNASEL RNF126P1 RNF2 RPGR SARS2
SIRAL2 SIRT6 SLC12A9 SLC25A23 SLC2A6 SLC47A1 SMPD2 SNHG3 STAG3L4 SUV39H2 TAP1 TPST1 VPS54 WDR4 WDR76 XRCC2 ZNF189 ZNF219 ZNF276 ZNF324 ZNF574 ZNF586 ZNF652 ZNF767P
